Silenced gene: RMDN3
Species: Homo sapiens
Database: CM4AI KOLF21J CRISPRi Gene Perturbation Atlas, Harmonizome

Up-regulated genes (244):
AADACL3 ABHD1 ABHD14A ABHD2 ACADL ACTL8 ADAD2 ADAMTSL2 ADGRE1 ADTRP AGAP2 AGK ALB ALDH1A3 ALOX15 AMH ANAPC11 ANKMY2 ANKRD55 APOC4 AQP4 ARHGDIB ARHGEF25 ARL13A AS3MT
ATP5MC1 B4GALNT1 BACE1 BCL2L15 BEND5 C11orf16 C11orf91 C1orf141 C2orf72 C8orf74 CACNA1F CAGE1 CAPS CARD18 CBLN3 CCDC154 CCDC74B CD160 CD209 CD22 CDH15 CDK20 CDK7 CERKL CFAP299
CHCHD1 CHRAC1 CNTFR CPLX3 CRBN CRMP1 CSAG3 CXCL2 CYP26A1 CYP2E1 CYP2W1 DCAF4L1 DDX47 DENND6B DLK1 DLX4 DMRTC1B DUSP29 EBP ENDOU ERAS ETNPPL EVI2A EVPLL FAM13B
FAM177B FAM90A11 FBLN5 FCHO2 FCN3 FEV FIBIN FOXE3 GALNT16 GBA3 GDF9 GFY GH2 GINS1 GJB5 GLRA3 GLYATL3 GOLGA6C GOLGA8J GPR78 GRM1 GTF2I H2BW1 HBA1 HDDC3
HEATR9 HERC1 HIGD2B HLX HPX HSPA1L HTRA4 IAPP IER5L IFT43 IGFL3 IL17B IL17C IL19 ITK IYD IZUMO3 KAT5 KAZALD1 KLHL26 KLHL31 KLLN LCP2 LEP LGALS12
LIPH LOC124900192 LPA LRRD1 LTF MAGEA2B MAGEC3 MAGED4 MAP1LC3C MB MBTD1 MCRIP2 MISP MMAB MOB3C MPP4 MRPS7 MSC MSMP NDUFB10 NEURL2 NGDN NHLRC4 NLRP6 NPIPA2
NPIPB8 NPY2R NR2E3 NT5C1A NT5C1B NUDT2 NWD2 NXPE4 OPRK1 OR1L6 OR2A12 OR2A42 OR2A7 OSR2 PADI1 PADI3 PARP11 PARVG PDILT PDZD9 PEAR1 PENK PERM1 PHF24 PIGZ
PKDREJ PLA2G2A PPP1R1A PRAM1 PRG2 PRSS22 PRSS33 PSD4 RAB11FIP3 ROPN1B RORC RRAD RSPO3 S100A1 SCNN1D SENP8 SEPTIN14 SIX3 SLC30A8 SLC31A2 SLC49A3 SLC6A20 SMIM10 SMIM41 SPDEF
SPNS2 SPRN SPRY1 SRARP STAB1 STBD1 STMND1 TACR2 TAF10 TAOK2 TAS2R19 TBC1D32 TBX22 TBXA2R TCEANC TCERG1L TG THBD THUMPD2 TMEM89 TMPRSS11D TNFRSF6B TRAM1 TRIML1 TSPAN9
TTC29 TTC36 UBOX5 UPP2 UROD UTF1 VCX3A VMO1 VWC2L XKR8 XPO4 XRN1 ZACN ZC3H11B ZC3H6 ZG16 ZIC3 ZNF322 ZNF843
